Organism: Homo sapiens
Source: Harmonizome dataset NIBR DRUG-seq U2OS MoA Box Gene Expression Profiles
Set type: drug perturbation
Association: gene-drug perturbation associations by differential expression of gene following drug perturbation
Measurement: gene expression by RNA-seq

Increased expression (21):
- RPLP1 (ribosomal protein lateral stalk subunit P1)
- MYL2 (myosin light chain 2)
- MT1E (metallothionein 1E)
- ENAM (enamelin)
- NDUFA9 (NADH:ubiquinone oxidoreductase subunit A9)
- SH3D19 (SH3 domain containing 19)
- RPS16 (ribosomal protein S16)
- COX8A (cytochrome c oxidase subunit 8A)
- MT2A (metallothionein 2A)
- RPL35A (ribosomal protein L35a)
- COX6B1 (cytochrome c oxidase subunit 6B1)
- RPL18 (ribosomal protein L18)
- RPS29 (ribosomal protein S29)
- RPS28 (ribosomal protein S28)
- SNRPB (small nuclear ribonucleoprotein polypeptides B and B1)
- RPL38 (ribosomal protein L38)
- HSPB1 (heat shock protein family B (small) member 1)
- RPS10 (ribosomal protein S10)
- MPG (N-methylpurine DNA glycosylase)
- SCAND1 (SCAN domain containing 1)
- BEX2 (brain expressed X-linked 2)

Decreased expression (5):
NCS1, COTL1, CNNM3, RNPS1, YBX1

Gene list: BC-02-SI44_1uM
Dose=1uM, Importazole, Importin beta inhibitor targeting KPNB1 (Novartis, 2949965)
Link: https://pubchem.ncbi.nlm.nih.gov/compound/2949965
